3d DOX
Rattus norvegicus, Enrichr library TG GATES 2020

Set type: genes differentially expressed in rat or human cells and tissues after a compound
Resource: https://toxico.nibiohn.go.jp/english/

Genes (310):
Abhd2, Acvr1c, Adh7, Adnp2, Adora2b, Aen, Agl, Agrn, Ahsp, Akap13, Alas2, Alox15, Amot, Ankrd44, Anpep, Ap1s2, Apol7a, Asb5, Atosa, Atp2b2, Atp5if1, Atp8a1, Atp8b1, Atxn1l, Atxn7,
Atxn7l1, Aurka, Aurkb, Axl, Bbs5, Bet1l, Birc5, Bmpr2, Bpgm, Bub1, Bub1b, C1qc, Ca3, Cblb, Cblc, Ccna2, Ccnb1, Ccnb2, Ccnd1, Ccng1, Cd163, Cd53, Cd68, Cdc20, Cdc42ep4,
Cdc50b, Cdca3, Cdk12, Cdkn1a, Cdkn3, Cenpl, Cenpw, Cgn, Chac2, Cish, Cks2, Clec4f, Cmpk2, Cnot12, Corin, Coro1a, Csf1r, Ctss, Dab1, Dact1, Dctpp1, Ddhd1, Ddit4, Ddx60, Dhx58,
Dtx3l, Dtymk, Dusp1, Dut, Ect2, Eeig2, Eif3a, Eif5b, Elovl6, Eml4, Enpp4, Epha4, Eprs1, Exph5, Fam117b, Fgl2, Fitm2, Fyb1, Fyco1, Fzd4, Galc, Gata4, Gbp2, Gins1, Glg1,
H2az1, Hamp, Harbi1, Haus4, Haus7, Hbb-b1, Hectd1, Helz2, Herc3, Herpud1, Hmgcr, Hmmr, Hsd17b7, Id1, Ier5, Ifgga2l1, Ifi27l2a, Igfals, Igfbp1, Igtp, Il1b, Il6r, Inhba, Insig1, Ip6k2,
Irf1, Irf2bp2, Irf7, Irf9, IRGM1, Irx1, Isg15, Itga6, Itgal, Itgb2, Itsn2, Jag1, Jam2, Jun, Kat6a, Kdm7a, Kif20a, Kif20b, Kif22, Kifc1, Klf15, Klf3, Kmt2e, Knstrn, Lamc1,
Lcp1, Cdk1, Lgals3bp, Lin9, LOC100910973, LOC100911946, LOC100912151, LOC102553824, LOC501038, Loxl2, Lpin1, Lrrc8c, Ly6e, Ly86, Mab21l3, Mad2l1, Mafb, Manba, Mef2a, Mfsd2a, Mga, Mgll, Mgmt, Mia3, Mis18a,
Mmp14, Mnd1, Ms4a6a, Mx1, Mx2, Mycbp2, Mylip, Myorg, Napsa, Nceh1, Ndst1, Nectin2, Nedd9, Nek1, Neto2, Nfil3, Nfkbia, Nfkbiz, Nqo1, Nr0b2, Nrip1, Nuf2, Nupr1, Nusap1, Oard1,
Odf2l, Onecut2, Opn3, P2ry2, Parp14, Parp9, Parpbp, Pcp4l1, Per2, Phf19, Pip4k2a, Pip4p2, Pla2g4a, Plk1, Plk2, Pmepa1, Rpa2, Prc1, Prkcb, Proser2, Prps2, Ptprd, Ptprf, Ptprs, Pttg1,
R3hdm2, Raph1, Rasgef1b, Rbm39, Rbp7, Rchy1, Retreg1, Rfc4, Rhobtb1, Ripk4, Rnaseh2a, Rnd3, Rnf213, Rora, Rpl7, Rsad2, Rsrp1, RT1-CE5, RT1-S3, Sash3, Sds, Sec31a, Selenoh, Serpina7, Setd5,
Shcbp1, Sin3a, Ska1, Ska3, Skil, Slc15a3, Slc22a23, Slc25a32, Slc34a2, Slc6a4, Slco1b2, Slfn2, Slfn3, Slfn5, Smad3, Smarca4, Sox4, Spata1, Spata13, Spc24, Spc25, Spink1, Sptan1, Srek1, Dst,
Sv2b, Tacc3, Tbl1xr1, Tent4a, Tex30, Thoc5, Thrb, Tirap, Tlk1, Tmcc3, Tnrc6a, Tnrc6b, Tom1l2, Trim59, Tsc22d3, Ttc8, Ttk, Ube2c, Ube2o, Ube2t, Usp18, Usp2, Vgll4, Wdfy3, Wipf1,
Wsb1, Xk, Zbtb20, Zbtb34, Zcchc14, Zfhx3, Zfp189, Zfp354a, ZFP750, Zwilch
